Organism: Homo sapiens
Source: Harmonizome dataset LINCS L1000 CMAP Chemical Perturbation Consensus Signatures
Set type: small molecule perturbation
Association: gene-small molecule associations by differential expression of gene following small molecule perturbation
Measurement: gene expression by L1000 assay

Increased expression (1):
CASP10

Decreased expression (3):
- NR3C1 (nuclear receptor subfamily 3 group C member 1)
- E2F2 (E2F transcription factor 2)
- CREB1 (cAMP responsive element binding protein 1)

Gene set: 650_0048_7570
